Gene set: BRD-K64890080_BI-2536_MCF7_3_h_1.11_um
Species: Homo sapiens
Database: Harmonizome dataset LINCS L1000 CMAP Signatures of Differentially Expressed Genes for Small Molecules
Set type: small molecule perturbation
Association: gene-small molecule associations by differential expression of gene following small molecule perturbation
Measurement: gene expression by L1000 assay

Increased expression (60):
1060P11.3, ACP3, AKR7A2, ALDOC, ARG2, ATF3, CCL5, CDH1, CEBPA, CHEK2, DCN, DDX3Y, EIF5A, ETV1, FOSB, GADD45A, GADD45B, GPX3, GSN, H1-2, HAPLN1, HLA-B, HLA-C, HLA-F, HLA-G,
IDH2, IDI1, IGFBP5, KIF2C, LGMN, LUM, MAFF, MICAL1, MLLT11, MMP3, NCAM1, NEBL, NEFH, NR4A1, NR4A2, PCDH9, PCNA, PLA2G2A, PSMB8, PSMB9, RETREG1, RPS4Y1, SATB1, SDC2, SERPINA3,
SERPINE2, SIK1, SMTN, SOX9, SPRR3, SRPX, TIPARP, TMSB15A, TNC, TUBB2A

Decreased expression (27):
ADGRG2, AHR, ATF1, C2CD2, DKK1, ESR1, FCGBP, KAT6B, MECOM, NRIP1, PODXL, RBP1, RIN2, S100A8, S100A9, SCGB1D2, SCGB2A1, SCGB2A2, SNRPE, SPAG4, STC2, SUV39H1, TNFSF10, TNS3, XIST,
ZNF512B, ZNF586
